Organism: Homo sapiens
Source: CM4AI KOLF21J CRISPRi Gene Perturbation Atlas, Harmonizome

Up-regulated genes (208):
ABCB9, ACO2, ACOT4, AGAP2, ARHGAP31, ARHGDIB, ARMH2, ARR3, ASB4, ASGR2, ATOH8, B3GALT2, BAZ1A, BCAP29, BIRC3, C1orf122, C1orf185, C20orf202, C8orf89, CAPN12, CATSPER3, CCDC62, CCDC74B, CCN6, CCNH,
CCNO, CD164, CD209, CDH8, CELA3A, CFAP97D1, CFH, CIMAP1B, CKS1B, CLEC6A, COMP, COX19, CPN2, CPNE9, CRIPT, CTAGE4, CYLC1, CYP26B1, CYP4F22, CYTIP, DHRS9, DNAJC22, DNAJC8, DPP7, DSG1,
DST, DUXB, EBF1, EBI3, EFHB, EGR3, EIF3E, ELOVL3, ERICH3, EXOC7, FGF21, FMO4, FOLR3, FUT3, FXYD5, GCGR, GCM1, GCNT3, GDF6, GET4, GLYATL3, GOLGA8Q, GPR142, GPR4, GSTM5,
GZMA, HAPLN2, HAPLN3, HBA1, HEATR9, HES5, HHLA1, HMX1, HOPX, HRK, HTR3D, IFNK, IFT172, IL17REL, IL26, ISOC2, IYD, KCNV1, KLHL36, KLK2, KRTAP12-1, LEUTX, LGALSL, LOC124903372, LRIT2,
LRIT3, LRRC25, LRRC4C, MAB21L3, MDK, MFAP5, MILR1, MIP, MNX1, MOS, MRPL41, MS4A18, MS4A4A, MYBPC3, MYH6, NAIP, NAP1L3, NCF2, NISCH, NPIPB9, NR0B1, NRSN2, NT5DC1, NXPE4, OBSCN,
OLFM4, OLIG2, OR1B1, OR1D2, OR2J3, OR4M2, OSGIN1, P2RX6, PATE2, PCDHB6, PCDHGB5, PDIA2, PDYN, PGAM4, PGGHG, PHF24, PHOSPHO2-KLHL23, PLA2G4E, POTEF, POTEM, PPEF2, PPP1R14D, PRKCB, PRKD3, PRR18,
PRSS38, PSKH2, PTHLH, PTPRC, R3HDML, RCC1, RDH8, ROCK1, RPS26, RSPO3, SEC24A, SH3RF1, SHISA8, SIGLECL1, SLC13A1, SLC38A11, SLC66A2, SLC6A20, SLX1B, SMIM8, SOWAHB, SPATA1, SPATA22, SPATA25, STAT5B,
TAC4, TAS2R13, TBC1D32, TGM6, THEMIS, TMEM108, TMEM26, TMEM275, TNFRSF13C, TOMM5, TOMT, TPX2, TREM1, TREM2, TSPAN32, UBE2NL, UBE2R2, UNC13C, UTS2R, VCX, VSNL1, WDFY1, WDR59, WFDC6, WIPI2,
WNT11, WWC3, ZBTB40, ZNF157, ZNF596, ZNF639, ZNF681, ZNF83

Silenced gene: SMARCA4
